Gene list: risperidone-7449
Species: Homo sapiens
Database: Harmonizome dataset CMAP Signatures of Differentially Expressed Genes for Small Molecules
Set type: small molecule perturbation
Association: gene-small molecule associations by differential expression of gene following small molecule perturbation
Measurement: gene expression by microarray

Increased expression (99):
- CHST11 (carbohydrate sulfotransferase 11)
- MEF2C (myocyte enhancer factor 2C)
- TGFBRAP1 (transforming growth factor beta receptor associated protein 1)
- AQP3 (aquaporin 3 (Gill blood group))
- SKI (SKI proto-oncogene)
- NALF1 (NALCN channel auxiliary factor 1)
- FGFR1 (fibroblast growth factor receptor 1)
- AP1S2 (adaptor related protein complex 1 subunit sigma 2)
- TTC38 (tetratricopeptide repeat domain 38)
- ETV7 (ETS variant transcription factor 7)
- NIPAL2 (NIPA like domain containing 2)
- AP2A2 (adaptor related protein complex 2 subunit alpha 2)
- EMP1 (epithelial membrane protein 1)
- JAM3 (junctional adhesion molecule 3)
- SIGLEC8 (sialic acid binding Ig like lectin 8)
- FLJ11710
- SLC12A8 (solute carrier family 12 member 8)
- AFF1 (ALF transcription elongation factor 1)
- CDC42EP2 (CDC42 effector protein 2)
- RARRES2 (retinoic acid receptor responder 2)
- ZSCAN18 (zinc finger and SCAN domain containing 18)
- ZNF75D (zinc finger protein 75D)
- CORT (cortistatin)
- APBB3 (amyloid beta precursor protein binding family B member 3)
- BEGAIN (brain enriched guanylate kinase associated)
- IKBKE (inhibitor of nuclear factor kappa B kinase subunit epsilon)
- GNAS (GNAS complex locus)
- SLC22A14 (solute carrier family 22 member 14)
- CYP17A1 (cytochrome P450 family 17 subfamily A member 1)
- GPR153 (G protein-coupled receptor 153)
- FGFR4 (fibroblast growth factor receptor 4)
- PAOX (polyamine oxidase)
- ROBO3 (roundabout guidance receptor 3)
- SLC16A10 (solute carrier family 16 member 10)
- ZC3H7B (zinc finger CCCH-type containing 7B)
- INKA2 (inka box actin regulator 2)
- TTC9 (tetratricopeptide repeat domain 9)
- NOS1AP (nitric oxide synthase 1 adaptor protein)
- YIF1B (Yip1 interacting factor homolog B, membrane trafficking protein)
- SPTAN1 (spectrin alpha, non-erythrocytic 1)
- EHBP1L1 (EH domain binding protein 1 like 1)
- MYCNOS (MYCN opposite strand)
- SOCS3 (suppressor of cytokine signaling 3)
- BMP6 (bone morphogenetic protein 6)
- CFAP69 (cilia and flagella associated protein 69)
- ZBED1 (zinc finger BED-type containing 1)
- CCDC28B (coiled-coil domain containing 28B)
- ADAM12 (ADAM metallopeptidase domain 12)
- PBXIP1 (PBX homeobox interacting protein 1)
- CDC42BPA (CDC42 binding protein kinase alpha)
- CALCR (calcitonin receptor)
- KRIT1 (KRIT1 ankyrin repeat containing)
- RNFT2 (ring finger protein, transmembrane 2)
- RARA (retinoic acid receptor alpha)
- GK2 (glycerol kinase 2)
- STAT5B (signal transducer and activator of transcription 5B)
- PIM1 (Pim-1 proto-oncogene, serine/threonine kinase)
- AQP7 (aquaporin 7)
- CRYBG2 (crystallin beta-gamma domain containing 2)
- KAZALD1 (Kazal type serine peptidase inhibitor domain 1)
- TNS1 (tensin 1)
- EIF4G2 (eukaryotic translation initiation factor 4 gamma 2)
- GRTP1 (growth hormone regulated TBC protein 1)
- RHPN1-AS1 (RHPN1 antisense RNA 1)
- RBM5 (RNA binding motif protein 5)
- THNSL2 (threonine synthase like 2)
- PSG9 (pregnancy specific beta-1-glycoprotein 9)
- CEMIP2 (cell migration inducing hyaluronidase 2)
- CPQ (carboxypeptidase Q)
- CLEC11A (C-type lectin domain containing 11A)
- MAP4 (microtubule associated protein 4)
- CLDN15 (claudin 15)
- CD4 (CD4 molecule)
- NR1H2 (nuclear receptor subfamily 1 group H member 2)
- PODNL1 (podocan like 1)
- TDRD3 (tudor domain containing 3)
- RPS28 (ribosomal protein S28)
- BAZ2A (bromodomain adjacent to zinc finger domain 2A)
- ARHGAP35 (Rho GTPase activating protein 35)
- CEP164 (centrosomal protein 164)
- VSNL1 (visinin like 1)
- SMG6 (SMG6 nonsense mediated mRNA decay factor)
- KCNK12 (potassium two pore domain channel subfamily K member 12)
- BGN (biglycan)
- SCNN1B (sodium channel epithelial 1 subunit beta)
- MMP16 (matrix metallopeptidase 16)
- PDAP1 (PDGFA associated protein 1)
- ZNF177 (zinc finger protein 177)
- VASH2 (vasohibin 2)
- ATP7A (ATPase copper transporting alpha)
- POMT2 (protein O-mannosyltransferase 2)
- MXD4 (MAX dimerization protein 4)
- HTR1F (5-hydroxytryptamine receptor 1F)
- CDKN2A (cyclin dependent kinase inhibitor 2A)
- OPCML (opioid binding protein/cell adhesion molecule like)
- MAPK12 (mitogen-activated protein kinase 12)
- PARD6B (par-6 family cell polarity regulator beta)
- RAB36 (RAB36, member RAS oncogene family)
- SLC2A5 (solute carrier family 2 member 5)

Decreased expression (98):
- TMEM254 (transmembrane protein 254)
- XPA (XPA, DNA damage recognition and repair factor)
- TRAPPC14 (trafficking protein particle complex subunit 14)
- ZKSCAN3 (zinc finger with KRAB and SCAN domains 3)
- ZNF623 (zinc finger protein 623)
- SP140L (SP140 like nuclear body protein)
- LRRC20 (leucine rich repeat containing 20)
- VPS54 (VPS54 subunit of GARP complex)
- ZNF83 (zinc finger protein 83)
- PLA2G15 (phospholipase A2 group XV)
- ARHGEF5 (Rho guanine nucleotide exchange factor 5)
- RPL13P5 (ribosomal protein L13 pseudogene 5)
- TRPC4AP (transient receptor potential cation channel subfamily C member 4 associated protein)
- EXOC5 (exocyst complex component 5)
- USB1 (U6 snRNA biogenesis phosphodiesterase 1)
- GAB2 (GRB2 associated binding protein 2)
- LRRC8E (leucine rich repeat containing 8 VRAC subunit E)
- ABTB2 (ankyrin repeat and BTB domain containing 2)
- L2HGDH (L-2-hydroxyglutarate dehydrogenase)
- RPUSD2 (RNA pseudouridine synthase domain containing 2)
- SLC9A2 (solute carrier family 9 member A2)
- CLASP1 (cytoplasmic linker associated protein 1)
- OR7E156P (olfactory receptor family 7 subfamily E member 156 pseudogene)
- ACVR2B (activin A receptor type 2B)
- CCNO (cyclin O)
- SKA1 (spindle and kinetochore associated complex subunit 1)
- GPR87 (G protein-coupled receptor 87)
- ANKRD36 (ankyrin repeat domain 36)
- AGPAT3 (1-acylglycerol-3-phosphate O-acyltransferase 3)
- H2BC7 (H2B clustered histone 7)
- ABCA11P (ATP binding cassette subfamily A member 11, pseudogene)
- NPY5R (neuropeptide Y receptor Y5)
- PRSS8 (serine protease 8)
- NES (nestin)
- MTMR11 (myotubularin related protein 11)
- PTCD2 (pentatricopeptide repeat domain 2)
- COX16 (cytochrome c oxidase assembly factor COX16)
- QTRT1 (queuine tRNA-ribosyltransferase catalytic subunit 1)
- WDR18 (WD repeat domain 18)
- ZFYVE16 (zinc finger FYVE-type containing 16)
- ZNF672 (zinc finger protein 672)
- NLK (nemo like kinase)
- LHPP (phospholysine phosphohistidine inorganic pyrophosphate phosphatase)
- LY6G5C (lymphocyte antigen 6 family member G5C)
- ULBP2 (UL16 binding protein 2)
- IRF9 (interferon regulatory factor 9)
- KIF18A (kinesin family member 18A)
- DNAL4 (dynein axonemal light chain 4)
- MBIP (MAP3K12 binding inhibitory protein 1)
- ABHD18 (abhydrolase domain containing 18)
- NFKBIE (NFKB inhibitor epsilon)
- H2AC11 (H2A clustered histone 11)
- PIGZ (phosphatidylinositol glycan anchor biosynthesis class Z (Gwada blood group))
- ARRB2 (arrestin beta 2)
- HARS2 (histidyl-tRNA synthetase 2, mitochondrial)
- BCAS1 (brain enriched myelin associated protein 1)
- TM7SF3 (transmembrane 7 superfamily member 3)
- CCNJ (cyclin J)
- ZBTB10 (zinc finger and BTB domain containing 10)
- STARD13 (StAR related lipid transfer domain containing 13)
- SLC35F5 (solute carrier family 35 member F5)
- RASSF1 (Ras association domain family member 1)
- UBE2L6 (ubiquitin conjugating enzyme E2 L6)
- H4C11 (H4 clustered histone 11)
- PYCR3 (pyrroline-5-carboxylate reductase 3)
- RAB33B (RAB33B, member RAS oncogene family)
- DSN1 (DSN1 component of MIS12 kinetochore complex)
- MICU1 (mitochondrial calcium uptake 1)
- CDC42EP1 (CDC42 effector protein 1)
- IL4R (interleukin 4 receptor)
- CLUHP3 (CLUH pseudogene 3)
- MBNL3 (muscleblind like splicing regulator 3)
- FKBPL (FKBP prolyl isomerase like)
- PRRG1 (proline rich and Gla domain 1)
- FUZ (fuzzy planar cell polarity protein)
- ARHGEF26 (Rho guanine nucleotide exchange factor 26)
- CDK3 (cyclin dependent kinase 3)
- SNHG20 (small nucleolar RNA host gene 20)
- KIAA0513 (KIAA0513)
- CCDC91 (coiled-coil domain containing 91)
- PARP16 (poly(ADP-ribose) polymerase family member 16)
- ERO1A (endoplasmic reticulum oxidoreductase 1 alpha)
- BMAL2 (basic helix-loop-helix ARNT like 2)
- OCEL1 (occludin/ELL domain containing 1)
- DCK (deoxycytidine kinase)
- ZNF557 (zinc finger protein 557)
- SLCO4A1 (solute carrier organic anion transporter family member 4A1)
- IFT22 (intraflagellar transport 22)
- MMP15 (matrix metallopeptidase 15)
- HAUS6 (HAUS augmin like complex subunit 6)
- KLHDC4 (kelch domain containing 4)
- BCCIP (BRCA2 and CDKN1A interacting protein)
- RBL1 (RB transcriptional corepressor like 1)
- PSME3IP1 (proteasome activator subunit 3 interacting protein 1)
- GPR27 (G protein-coupled receptor 27)
- ZNF586 (zinc finger protein 586)
- MORC3 (MORC family CW-type zinc finger 3)
- FSD1 (fibronectin type III and SPRY domain containing 1)
